# Bronchoscopy Procedures Follow Premalignant GSE79210 5

Organism: Homo sapiens
Source: Enrichr library RNAseq Automatic GEO Signatures Human
Set type: genes differentially expressed between conditions of a GEO RNA-seq study

Up-regulated or higher (250):
A2ML1, AC002398.9, AC074141.1, AC138517.6, AC243734.1, ACADVL, ADRM1, AGR2, AKR1A1, AKR1B1, ALDH16A1, ALDH3A1, ALDOA, ALG3, AMPH, APEH, ARPC1B, ASL, ASRGL1, ATP5MC1, ATP5MF, AURKAIP1, AZGP1, B4GALT7, BAALC,
BBLN, BCAP31, BCAT2, BDKRB1, BHLHA15, BOLA2B, BPIFA2, BPIFB2, BSG, C11orf24, C12orf57, C4orf51, CALCA, CATSPERB, CCDC124, CCDC167, CCDC188, CCNP, CD63, CDH5, CDK2AP2, CHP1, CHPF, CLPP, COMTD1,
COPE, COQ2, COX6A1, COX6C, COX7A1, COX7A2, COX7B, CPE, CPTP, CREB3, CRELD2, CSTA, CTD-2574D22.6, CTHRC1, CTNS, CYBA, CYC1, CYP26C1, CYP4Z2P, DCTN1, DCTPP1, DDOST, DDRGK1, DTX2, DUS1L,
ECE2, EIF3I, ELMO3, ETFB, FAM177B, FBXL8, FKBP11, FNDC10, FUCA2, FUT3, FXYD3, G6PC3, GALE, GALNT6, GAPDH, GEMIN8P4, GFUS, GMPPA, GMPPB, GNB2, GOT1, GOT2, GPI, GPX1, GRIN2D,
GSTP1, GSTZ1, GUSB, HID1, HM13, HMBS, HMGB3, HMOX2, HTR3A, ICA1, IFI27L1, IGSF22, IL19, IPO13, ISOC2, ITPA, JTB, KAZALD1, KCNK6, KCTD11, KIF1C, LAMTOR2, LDLRAD2, LMAN2, LYPLA2,
MAGED1, MAN2B1, MANF, MCRIP2, MDH2, MESP1, MFSD2A, MFSD6L, MIF, MPG, MPZL1, MROH1, MRPL37, MRPL4, MRPS15, MSRA, MTFP1, MUC1, MUC12, MUC20, MUC5AC, MUCL1, MVP, MYH14, NAA10,
NADSYN1, NAGLU, NAXE, NDUFA6, NKX3-1, NLN, NME1, NME2, NMU, NOP10, NUDT8, P2RX4, P4HB, PES1, PET100, PGAP6, PGP, PI16, PICK1, PIMREG, PLA2G4A, PLOD1, PMPCA, POLR2L, PPIB,
PPM1G, PRAF2, PRDX2, PRDX4, PRKCSH, PSMG4, RAB13, RABAC1, RABEP2, RCC1L, RETSAT, ROMO1, RP11-305M3.2, RP11-326A19.5, RPL12P16, RPL7P9, RPN2, RPS6KB2, RRP12, S100A13, SACK1F, SCYL1, SDF2L1, SDF4, SEC13,
SEMA3B, SF3B5, SGSM3, SHROOM1, SIL1, SLC17A9, SLC25A39, SLC25A5, SLC2A8, SLC38A10, SLC39A7, SLC44A3-AS1, SLC52A2, SMARCA4, SRPRB, SSR4, STXBP2, TAGLN2, TANC2, TBC1D16, TBL2, TCN1, TECR, THAP4, THOP1,
TIMM17A, TMED3, TMEM214, TP53I3, TPRN, TRAPPC1, TRIM27, TRPM4, TSPAN1, TXNL4A, TXNRD2, UGT1A9, UQCRC1, UQCRQ, VDAC1, VPS53, VSIG2, VWA5B2, WDR55, WFDC2, YIF1A, YIF1B, ZACN, ZDHHC9, ZGPAT

Down-regulated or lower (250):
TRIM23, RSBN1, RPSAP41, NEK9, SOX9, NSD3, BOD1L1, EPG5, POU2F1, ZNF331, HNRNPH3, YAP1, POLR2M, RICTOR, C4A, NBEAL1, UVRAG, IL16, SETBP1, SENP7, ARL6IP6, TDRKH, CRBN, MSRB3, CHD1,
MSL2, KIF13A, MEX3C, SNRK, SHISA9, ZMYM4, KCNA1, MAPK1, ZBTB20, CHD6, AL354822.1, FAM199X, KMT2E, ABCA11P, PHC3, PIAS1, RGPD6, JMJD1C, HELZ, SKAP2, ZNF808, PCNP, PHF10, MLLT10, ZBTB11,
HYCC2, H4C14, ALMS1P1, TNFAIP8, RSBN1L, PARD6B, PCDHAC2, ZNF624, PTPN4, THAP5, MARCHF7, RP11-1212A22.1, ZMYND11, CNTN4, APBA1, TFDP2, ANKRD12, CENPC, HIPK3, ZNF665, FKTN, MOSPD2, ZRANB1, PLD6, CTDSPL2,
NAV3, GOPC, NCOA2, COL25A1, RGPD8, SBF2, RALGAPA1, RASA3, IKZF5, ZDHHC17, NR3C1, ZNF91, MAP3K7, NR1D2, RC3H1, PCDHGB4, ARID4A, PPP1R9A, SNTB1, CCDC144NL, ERCC6L2, RAPGEF6, SPIN1, BAZ2B, SESN3,
CDK14, KLF12, NEMP1, SPOPL, PRLR, MAP3K1, SLC25A36, KCTD20, LIPJ, NR2F2, SP4, LCOR, MBTPS2, OSBPL8, ZNF280D, PNISR, RORA, CPEB3, SMAD5, PLEKHM3, TXLNB, PWWP2A, TEF, RASSF9, LEMD3,
GTPBP10, RPS6KB1, ARID2, CDKN2AIP, ACAP2, SLC30A1, SCGB1A1, AASDHPPT, RAB23, ZBED6, HAUS6, ZBTB44, TMOD2, KAT6A, APELA, POLK, PRKAR2B, PRIM1, RP11-73B2.6, ELF1, USF3, ZNF302, KLHL15, FOXO1, NUDT21,
ATP8B2, TGFBR3, ZNF791, SYNRG, LATS1, TTN, VAV3, ZNF519, TASOR, TNFSF4, NFYA, ATF7IP, PLCL2, CYP4X1, DPP4, NECTIN3, NR3C2, USP28, ZNF22, SENP2, TMEM245, PPIL3, TMEM128, SLCO4C1, RP11-244H3.4,
MLLT10P1, DTWD2, CARF, PCID2, SMO, WEE1, AKAP10, ZRANB2, BCL11B, SDE2, ANKRD18A, LANCL1, ZNF136, OPRM1, ICE1, ITGA4, PRDM2, RCBTB1, GARRE1, TNKS2, LRP12, RAB11FIP2, WDFY3, ZKSCAN8, MAP3K2,
PABIR1, RGPD1, FBXW11, NAB1, SMAD7, MECP2, HNMT, DPYS, PER3, CTD-2561J22.2, PCNX1, BMI1, ZFP28, CHD2, ZNF441, ZNF829, PLAG1, CA8, ZNF721, CTD-3138B18.4, CLK1, GTF2A1, CTD-2245F17.3, KMT2A, HMGB2,
HMG20A, ZNF736, TRMT13, TLR5, STAG2, CREBZF, TMEM209, SHISA6, BRD10, SOX6, TBC1D5, SKIL, ZNF292, APPL1, MTMR1, ANXA6, ZNF236, MINDY2, FGFR1OP2, U2SURP, ZSWIM6, TUBE1, TAF1, ZNF738, RDX

Study: GSE79210
